# GSE169356 0 V 4 IVERMECTIN HUMAN

Organism: Homo sapiens
Source: Enrichr library RummaGEO DrugPerturbations 2025
Set type: genes differentially expressed after treatment with a drug or compound
Resource: https://rummageo.com/

Up-regulated or higher (1488):
CNTNAP1, SHTN1, NBPF11, CDKN2B, DXO, DYNLT3, ARMCX3, RMND5A, USP21, NKAIN4, RNMT, SEC63, DDX59, MGST1, MINAR1, BRIP1, REM2, PISD, AARS1, KIF21B, CHD9, BNIP2, TMEM125, MCTP2, LRP10,
GPCPD1, SARS1, JUN, GTPBP2, RPAIN, TVP23C-CDRT4, RSRP1, H3C7, RRAS2, NUS1, ANKRD36B, VPS37B, RSRC2, IGBP1, TGFBR2, TLK2, CLDN12, PLA2G4B, ZNF674, GDF15, P4HB, TTC9C, SRPRB, STRN3, ZC3H11A,
GOLGA3, ADAM17, ELOF1, RNF11, BHLHA15, TRAF6, CDK13, PIERCE2, MT1G, P4HA2, PTPN23, ACADVL, ANKRD13C, TRA2A, MKRN1, TTC28, MED15, IQCJ-SCHIP1, MCEE, KRT18, TRIP11, ZBTB21, GAK, C17orf67, MYCBP2,
SACK1G, RND1, AKAP17A, NSMCE3, RUSF1, RASGEF1B, ZNF568, HSPA13, USP36, NPY1R, RRP12, NKAP, ATG4A, PDE4DIP, ZFYVE1, CGRRF1, ARRDC4, SLC35B1, DDX17, SPCS2, CYP2R1, TTC17, MACO1, RPS27L, MARCHF5,
DYRK1A, LRATD2, MT1X, ANKMY2, UPP1, AREG, SQSTM1, PPIL4, ANXA5, LARP6, ARL5B, HMX3, ERN1, SLC7A11, ZNF26, SEC22B, TIPARP, DEDD2, ALOXE3, MOK, INTS12, NDUFA2, LHFPL2, DERL1, BTN2A1,
WRN, ISL2, KLHL29, TASP1, TAF13, LNX2, CORIN, ZNF274, SWT1, CFAP43, CERS6, CTR9, GCNA, RAB24, PGM3, PI4KB, ORMDL1, ETS2, VMP1, GLS2, IQCB1, HDLBP, UBALD1, SEC61G, CCNT2,
HOMER1, HIP1R, NUP58, SFTPA2, SSR2, PLK3, MOCOS, USP47, ZNF79, PPM1M, SDCBP, HSPA6, PPP4R3B, USP42, SERTAD1, BEX4, MAPK6, CHAC1, ZNF600, TSC1, CALCB, BTAF1, HSPA1B, SOS2, WDR5B,
UFM1, THAP2, DMRT1, RORA, FYRD1, TLR6, ARHGEF7, BRD2, ZNF697, RBM26, TMEM81, TMED7-TICAM2, CASP8, SH3BGRL2, OSTM1, PELO, EOLA2, ARFGAP1, ZZEF1, DMTF1, SMAD1, MED6, DPM1, DNAJC24, SYF2,
TM9SF3, LVRN, ZNF761, TNKS, YIPF5, FEM1C, CTAGE8, TMED10, ACBD3, ZNF202, SF3B2, GADD45A, AFF4, ALG2, KIZ, TMED9, GPR75-ASB3, ZXDB, GOSR2, GMNN, CCDC28A, SV2B, YTHDC1, MAST4, CREBBP,
TSPAN13, SMOX, EGFL7, CYTH2, EPOR, EXT1, ZNF707, EXOSC1, ELP2, HSPBAP1, BTLA, CCDC174, BTBD9, NKAIN1, METTL25B, CLCN3, LMTK2, TSLP, DNTTIP2, ZER1, PSEN1, ARID5A, EIF1, SBDS, RBM5,
XRRA1, FOXJ3, COLEC11, KLHL28, TUBE1, NOMO2, GPR108, AKIRIN2, UCHL3, OTOS, SELENOK, IRF2BP2, HIPK1, SMN1, PARD6B, UIMC1, PWWP2A, LAMC2, SLC39A14, PCGF5, XPO5, PRDM4, PYGB, HM13, DDX53,
BAG6, EIF2A, JRKL, PPIB, FOXD3, CD72, BIRC2, EFNA1, SLC31A1, ZNF556, GOLPH3L, SERINC2, DISP1, DLGAP4, PRRC1, PRNP, WDR45, TNFRSF10B, DDIT4, OS9, SEC23B, FOXC1, RABGEF1, YKT6, ANKRD22,
COG6, BLZF1, ZNF778, KANSL3, DNAJC10, H2BC5, C22orf23, TMF1, AP5Z1, DCUN1D3, UBE2B, MAFK, MDM4, MON1B, TOX4, ZNF211, CC2D1B, ANKHD1, CKAP4, MCFD2, MAP1LC3B, NUCB2, TMED2, EXOC3, PALLD,
CD44, ZNF554, ATG12, CARS1, APBA3, UBAP1, FAM170A, RAB39B, MITF, TMED5, ARHGEF5, NIT1, BHLHE41, AGR2, YPEL5, SLC38A1, ETV5, CCDC59, SKIC2, NEDD4, NR4A2, AMBRA1, PPP1R2, INTS4, DMAP1,
MTFR1, SMG8, WIPI1, VEGFA, ZNF641, ZNF226, METTL16, NQO1, EVI5, STRIP1, ARC, GNL2, SLC25A36, VCPKMT, SEC61B, CRTC2, MEX3C, ABLIM3, CWC25, TES, CHST1, GTF2E2, PSME4, DNAJB1, RBM22,
HLA-E, SNX11, ABL2, DDX3Y, METAP2, SUPV3L1, UBA6, B4GALT7, SUCO, TTLL7, SLC2A1, HSPB8, CLINT1, PPP4R3A, PEX13, PDIA3, NXF2B, NFIL3, KLF4, COPB2, EIF2AK3, TSC2, DUSP8, SNX24, SETD5,
RWDD2A, ZFAND3, RRBP1, PIP4P1, INO80B, AP3D1, DPAGT1, DOP1A, RGS16, LAMP3, PARP4, RENBP, MPZL3, ZNF350, TBC1D30, ZNF142, XPOT, CERK, PDCD4, HECA, RABGGTB, SLU7, ZNF830, TBL2, H2AC19,
BROX, NCKAP5L, ATF6, HERC4, SRPRA, ZNF12, LTN1, SCAF4, HSP90B1, TEP1, FCGR1A, TMEM167A, ABTB1, RPN1, FOSL1, DNHD1, GNA13, USP50, TADA2B, KCNA1, LATS2, NR1D1, AGAP4, CLDN15, ARL13B,
ST6GALNAC4, ZBTB43, THUMPD1, INSC, RNFT1, TRIM38, MICAL1, ALG5, SOX11, SGMS2, CCNO, TJAP1, CHKB, KLHL24, MED12, DNAJC1, ALCAM, ERRFI1, USP53, CBX4, N4BP2, SIK3, PLEKHA8, TULP3, TSC22D2,
EIF5, EIF3G, CREB3L2, BTN2A2, INO80, AZIN2, MAN1A1, KLF5, TRIM16, FAF2, TMEM106B, HRK, SIRT6, AQP12B, UBE2J1, UBR2, IKZF5, FHIP2A, SON, FAM53C, CYP39A1, SH3GLB1, C1S, CALCOCO2, CD55,
SLC13A4, MGLL, AKNA, EXOC8, RAPGEF2, FRY, SSR4, PPP1R15A, GMPPA, FAM50A, PPP2R5B, SEC61A1, TRIM39, MBD4, FRZB, CREB3L4, TMEM263, TRAM1, STX3, NUP88, TNFRSF10D, RTN3, ERCC5, MYT1, SIRT1,
DDX49, VPS11, C1orf162, NCOA7, PHYKPL, SERPINE2, GRB10, BUD31, SLC35F5, ZNF559, BET1L, NDUFAF2, SEC24D, CCSER1, MATCAP2, OLAH, RNF181, DUSP10, NCKAP1, H1-2, BLOC1S3, IBTK, VWDE, EDEM2, USP8,
SPTY2D1, FAM8A1, ATP11B, NR4A3, UTY, SNX9, IDE, KIAA0513, STXBP2, ANKRD10, FIBIN, SPIRE1, RBM7, MEF2A, HID1, TP53BP2, LIME1, KDM3A, GOLGA8A, CWC22, ETV3, DERL2, SLC6A6, NSRP1, VWCE,
TSPYL2, NATD1, STARD3, ATG2A, ATF3, NME8, GAB2, LPIN2, TMEM87A, NDRG4, YARS1, ATF4, WDR26, CDKN2AIP, PLD3, WDR1, ZNF263, ZNG1E, WARS1, CXXC1, FBXO32, SLC38A7, ABCF1, PTPDC1, HBEGF,
PAF1, TACC1, GABARAPL1, CYLD, TMEM167B, CALU, GLRX3, KRIT1, GULP1, TTF1, ZNF286A, RUBCNL, ZRANB1, RBM39, ITGAX, DNAJB4, ZNF335, ZCCHC8, ADM2, NBR1, ZSCAN29, ZNF189, PEAR1, FOS, LGALS8,
H2AC6, TCP11L2, TFIP11, ZEB1, TJP1, RSPRY1, RBM15, TBC1D23, PARM1, TMEM208, TRIM11, EFL1, ELL2, GAB3, NMI, CCPG1, THSD4, MANBA, PTPRH, CCDC142, TXNDC11, PHKG1, ACVR1, ZCCHC7, CIRSR,
USO1, B3GNT5, NUMB, STX16, HINFP, RNF146, ZNF664, CNKSR1, ZNF880, TBC1D15, ELANE, ZNF112, WHAMM, SAT2, ATXN1, FKBP14, SEC62, CEP95, UBA5, SYNRG, NDEL1, RGPD3, MYO10, SLC9D1, SLC30A5,
MSTO1, SHISA4, NSD3, GMEB2, SERINC1, DHX38, TM6SF1, PCDHAC2, GORASP2, EEIG1, INTS6, HMGA1, BTG1, TCEAL9, ENTPD7, EGR1, LRRC59, ZNF227, ZNF570, TTC21A, ZNF529, DVL3, ITCH, ZNF669, DUSP16,
ZNF222, RAB43, SGK3, KDM5B, TMPRSS4, FTL, SIL1, ZNF567, OSGIN1, TBC1D22B, LRRC56, BLOC1S6, GON4L, NR3C1, PRSS23, PTPN12, DNAJC2, TMEM234, CTNNAL1, SLC35A2, PHF20L1, DNAH17, ZNF146, CSRNP1, ZNF3,
RTCA, RPS6KC1, SLC39A7, POLR1D, USP38, AEN, RNF6, PLEKHO1, RNF113A, FICD, C19orf44, ODR4, SPAG9, GOLT1B, FAM114A1, SELENOS, ITPKA, DNAJB9, SERPINB8, KCTD12, CCDC186, MED8, PHLDB3, UFC1, SRMS,
ABITRAM, SPTLC1, PTGES2, GPAT3, CCDC149, NCOA3, IST1, EPC1, TMEM259, PPP1R15B, MBIP, CPEB4, NRBP1, GCLM, PRDM16, MIER1, TMEM91, MARK3, GBE1, TMBIM6, NBAS, LPCAT1, PMS2, PPP2R5A, OTUD5,
ALPK1, DPH3, DNAJC3, LZTFL1, SIPA1L2, SEC16A, ADPGK, LRRFIP1, KAT8, ZNF770, MRNIP, CADPS2, RAB5A, UBE2O, WHR1, SLC35E1, ZNF143, OCLN, RESF1, DMGDH, RIOK3, FYCO1, ZNF654, JMY, RUNDC3B,
DHX34, SRXN1, ZNF319, ZNF548, BBS12, AGAP6, PAX7, RBAK-RBAKDN, SHC1, CLDND1, BRAF, CDYL, TMEM41B, RRAGC, PDIA5, ERVK3-1, IL6R, CHPF2, ZNF616, MBD1, LZTS1, ANKRD33, STX5, EDA2R, NSG2,
PDE2A, ZNF410, PHF1, CCNC, ZSWIM8, TINAGL1, MAPK8IP3, BAG3, P3H1, BCL10, DNPEP, TTC1, SCN3A, TAX1BP1, KDM7A, ITGAL, TM9SF2, TXNL1, CAPN2, EPHX1, VCAN, OVOL1, H2BC12, JMJD1C, GUCA1B,
ARSA, NFKBIB, TMC4, TRAPPC12, GRIK5, FCHSD1, ABCB1, IFRD1, SLC4A1AP, LURAP1L, SAR1A, PFDN2, TNKS2, PRPF18, SLC13A3, CCNP, OTOA, SLC35B3, GGA3, HOXB9, ATG101, TAF7, CEBPG, TRIB3, MSL2,
OSTC, THAP1, ARF1, STAM2, IFI16, SRPK3, CEMIP2, EXPH5, CLU, PSMD12, KMT5B, CTNNA1, TMEM214, ZNF841, GMPPB, ZFTRAF1, PKN2, ABLIM1, GSN, TSPAN5, SAR1B, SIAH1, FLCN, FAM114A2, UAP1,
RNF103, DNAL1, NFE2L2, FNIP1, RAB9A, SERP1, MRAS, DAGLB, TARS1, FER1L5, TFG, NR0B1, TMEM67, GAD1, RLF, CTIF, TGIF1, TSPEAR, USPL1, CFAP36, GADD45B, POFUT2, CHMP4C, OTUD7B, TXNRD1,
MOCS1, NRBF2, CYSTM1, PRKRIP1, RAB21, RNF38, TXNDC5, ZNF266, RAB3GAP2, OSBPL2, FLNC, SEMA6C, SLC33A1, SNAP23, TEX10, PAWR, SDE2, CALCA, GOLGA2, FLYWCH1, SPSB1, C1orf52, AFF2, UBN2, HOOK2,
INTS7, FHIP1B, COG3, MXD1, TOM1, PNRC1, SRP72, SCFD1, BEX2, FBXO30, TUFT1, NAT9, SUPT5H, ZFAND2A, WIPI2, ERP44, CNOT4, SUPT7L, PLEKHM2, CSGALNACT2, LINGO2, FOSB, NOL8, SLC7A1, UNC5B,
PTRH2, SLC38A2, PRSS22, EIF1AD, SLC25A25, SESN2, SEC31A, PLA2G12A, COG1, GLG1, CYP1A1, SLC66A1, BET1, EDEM3, JOSD1, ZNF844, CREBRF, HBP1, SPRED3, RNF44, SRP54, CALCOCO1, TOX3, ZSCAN26, VCF1,
CDV3, ESRP1, SAFB2, SLC12A4, IFT20, AP1G1, ISCU, MZF1, GZF1, SEC24C, PLEKHH2, DDX10, SPICE1, NPIPB11, HMGXB3, YME1L1, SAMD8, DNAJB11, ZNF75A, GPR3, MIOX, ZSWIM6, SEC24A, PLA2G4C, ERO1B,
NLRP1, CPEB3, FNTA, SFT2D1, WFS1, HTATIP2, DDX27, CLK4, OCSTAMP, CEP57, CCNL1, MIA3, QRICH1, MAP2K3, KCTD8, HYOU1, USP34, BRD1, ERO1A, ATG14, ZNF469, BBOF1, DNAH14, FBXO31, LRRFIP2,
PCDHB16, PPRC1, MARS1, ZIC5, MOB2, CDPF1, PNPLA8, C1GALT1, MT1E, RELB, ERFL, SIN3B, HMBOX1, RNF10, HELZ2, SURF4, FAM120AOS, PTPN21, RAB3GAP1, KDELR3, SEL1L, ZNF225, BCL11B, ALKBH1, ISG20,
SRRM5, ZNF77, RBM33, RINT1, PLPP6, IP6K1, ARF4, AMN1, ITPRIP, CHTOP, MAP2K1, COQ10B, COPB1, ZNF165, ATG16L1, ERLEC1, C17orf107, RAB8B, AAK1, DUX4, SEC13, GFPT1, CLIP4, EPAS1, FRMD4B,
OSBP, KDM5C, OXA1L, FNDC3B, HEY1, RAMAC, TFE3, BCAS2, SATB1, SDCBP2, TIGD7, SHH, MARF1, ADNP2, LHX5, COL6A2, GABPB1, USP4, NR2C2, STYXL1, FAM3C, SLFN5, NANS, ZNF292, TCEA1,
ZMYM5, MUL1, HBS1L, TBC1D3L, RNF145, UGGT2, STT3A, CLCN7, FOSL2, GDAP2, HLA-C, ANO10, ZNF614, FGF13, RAB38, TRPC4AP, UBE2D3, CNNM2, EDEM1, FXYD5, LMAN1, MORC3, BMAL1, EIF4A2, PMM2,
AHR, ZNF281, FBXO42, CHMP2B, RAB22A, SLK, SLC37A3, RPS6KA3, STMN4, SALL3, SENP2, DNAJC12, TMEM39A, KDM6B, BPIFC, TNFAIP1, PLXNA2, OTUD1, MAFF, MCPH1, ZNF791, DDOST, PPID, HGS, GPNMB,
DNAJC25, PLPP5, ACHE, COL1A1, PWWP3A, CHIC2, PCID2, BBIP1, CSNK2A2, MYH1, DDR2, ORAI2, PTHLH, NLRC5, ZNF140, FBXO7, SH2D3A, BACH2, GNL3, SSR1, RAD54L2, SRP19, ZNF550, DRAM1, EFNB2,
MKNK2, PHF3, MYADM, RSL1D1, BAZ2B, CYTH1, PATJ, MAL2, OSER1, ZUP1, ZBTB48, MTMR3, UCN, RBM6, CDR2, IKBIP, SLC24A4, SLC67A2, FAM193B, NPC1, DCAF5, ATG13, TAF1D, SRP68, ETF1,
ZNF461, SLC10A7, TIFA, NDRG1, CCDC163, MMP10, ZKSCAN5, GAPVD1, TMEM184C, GPHRA, DNAJB2, ZNF555, ATG4B, NPRL2, THSD7A, XBP1, MORC2, BPNT2, AGPAT4, FBXO16, GPATCH1, TLE1, ZDBF2, NIPBL, SCEL,
KDELR2, NPAS2, HSPA9, SETD7, MMP1, DOT1L, SARAF, TMIE, ING1, HLA-A, PREB, STK32A, HSPA1A, ZNF304, SMURF1, PRPF3, ZFYVE26, ARID3B, PTPRK, MTDH, DCP1A, EID3, RAP2B, DHDDS, SLC30A7,
SPATA2, TRIP4, AK6, TRIM26, SFSWAP, JAK1, KLF6, HLA-B, FAM229A, BEST1, TAGLN, KANSL1, LARP1B, TNFRSF12A, DDIT3, MTIF3, MBNL2, ARHGEF2, NKX2-8, BCDIN3D, CCDC82, NIBAN1, SDC4, ABHD4, RIOK2,
KHNYN, SLC45A4, CFAP73, RASSF1, ARG2, TUT7, MEF2D, PRDM12, ZNF558, RAPGEF1, ZFAND1, PTS, NTNG2, NSFL1C, ADPRHL1, THAP3, SPACDR, KLC1, GZMM, TPD52L1, RBMS1, JMJD6, GCLC, AFTPH, SH3BGRL,
YTHDF1, KHDC4, SLC30A6, GOLGA6L9, SSR3, MAP3K10, ADM, ZNF200, PXDC1, SEPHS2, FNDC3A, DSCAM, NQO2, MDM2, ZNF622, CTRL, EIF1B, ZNF644, RAB17, PAN3, ZNF571, SLC35C1, RHBDD1, ARFGAP3, MORF4L2,
PNKP, LENG8, MT2A, ALG11, STX11, LTO1, FLII, ZNF528, YJU2B, ZBTB49, SLC6A12, SYVN1, STK4, SLC41A2, DYRK3, DCAF4L1, PVR, MAFG, MEF2C, ZFAND5, GCC1, SENP5, EGR3, SLC30A1, COX19,
ZNF430, RAB1A, SMAP1, LYSMD3, POLR3D, RNF19B, PDIA4, WAC, UBXN1, C6orf89, ZNF394, TRIM5, AKAP8L, NR1D2, LRIF1, CEBPB, ZYX, ICA1, EIF2D, DCUN1D2, SNIP1, SPX, CTBS, MIS12, AUP1,
CHPF, TVP23B, ZNF800, PCDHB6, HERPUD1, JPH3, TIMM9, MAN2A1, RELA, PICK1, DYM, GAS2L3, AKAP8, MORN3, LYG1, GARS1, CDC26, TIMM44, MIDEAS, ABI1, CREB5, CLCC1, SLC25A26, NXF1, RAB18,
SLTM, BANP, PIGA, SEL1L3, SNRPB2, GPRC5A, CLK3, ABCF3, UFD1, CTSK, PLTP, NCF4, HSPH1, ZNF333, FYN, RB1CC1, KPNA4, TTC4, ZNF224, ANKRD42, ZNF432, SOCS6, TMEM71, ASS1, SGTA,
EMC3, SETX, GOLGA8B, LEPROT, ZFPL1, LY6G5B, ANXA2, U2AF1L4, FNBP4, ARVCF, ERGIC2, ARCN1, TPT1, MCL1, S100A10, TNPO1, PPP3CC, HEMK1, COPG1, MED23, HAS2, FOXA2, POLM, SANBR, SZT2,
OSBPL9, SERPINA1, BHLHE40, DUSP5, STK40, BFSP1, BRD4, TNFRSF11B, FOXP2, COPA, ZNF615, MICALL1, CCDC9

Down-regulated or lower (1006):
ABCA2 ABCA3 ABCB10 ABHD11 ACACA ACADM ACAP3 ACLY ACOT2 ACOT7 ACSL3 ACSL6 ACTN4 ACTR1B ACTR2 ADAM15 ADAM22 ADCY8 ADCYAP1 ADGRA3 ADGRB2 ADGRG6 AFF3 AFG3L2 AGL
AGPAT5 AGRN AHNAK AKR7A2 AKT1 ALDH3A2 ALDH6A1 ALDH7A1 ALG10B AMER3 ANGPTL4 ANK3 ANKRD13B ANKRD9 ANLN ANP32E AP2A1 AP3B2 APEH APLP1 AREG ARHGAP11A ARHGAP29 ARHGAP33 ARHGAP6
ARHGEF26 ARL6IP1 ARL6IP5 ARL6IP6 ARMC1 ARPC1A ARPIN-AP3S2 ARTN ASAH1 ASF1B ASIC1 ASL ASPHD1 ASPM ASRGL1 ATAD2 ATP13A2 ATP13A3 ATP1A3 ATP1B1 ATP5MF ATPAF1 ATRIP AURKA B4GAT1
BACE1 BAHCC1 BCAT2 BCL11B BCL2 BCOR BDH1 BEND3 BMAL2 BMF BMP2 BRAT1 BRCA1 BRI3BP BSG BTBD1 C21orf58 C2CD5 C2orf72 CA10 CACNA2D1 CALB1 CALD1 CALM1 CALM3
CAMK2D CAMK2G CAMK4 CARM1 CARMIL2 CBLN2 CBR3 CBX2 CBX3 CBX5 CBX7 CCDC134 CCDC34 CCDC74A CCDC85C CCNA2 CCNB1 CCNB2 CCNF CCNG2 CD320 CD99L2 CDC20 CDC25B CDC42BPG
CDC45 CDCA2 CDCA5 CDH10 CDH15 CDH6 CDK1 CDK19 CDK2 CDK5 CDK5R2 CDKN2C CDKN2D CDKN3 CDT1 CDYL2 CELF3 CELSR1 CELSR2 CENPF CENPH CENPK CENPN CENPU CENPV
CENPW CFC1 CGGBP1 CGN CGREF1 CHAF1A CHAF1B CHD1L CHD6 CHDH CHEK1 CHEK2 CHPT1 CHRM3 CHRNA3 CHTF18 CILK1 CKAP2 CKAP5 CKB CKMT1B CLCN2 CLDN11 CLDN4 CLSTN1
CLUH CMBL CMC2 CNIH2 CNN3 CNOT12 CNRIP1 COASY COG4 COL14A1 COLGALT1 COX20 CPE CPLX1 CPNE3 CPNE7 CPOX CRACR2B CRAT CREBL2 CRIP2 CSRP2 CTBP1 CTPS1 CTSH
CTXN1 CXCL16 CYB561A3 CYB5A CYB5B DAG1 DARS2 DBI DCAF6 DCAKD DCTPP1 DCXR DDAH1 DDI2 DDIT4L DECR2 DEK DENND10 DEPDC1 DEPDC1B DFFA DGAT1 DGKZ DHCR24 DHCR7
DHDDS DHFR DHRS13 DHRS3 DHTKD1 DIAPH3 DKK1 DLAT DLX1 DMTN DNAAF5 DNAJC22 DNASE1L2 DNMT1 DOCK1 DOCK7 DOCK9 DOK6 DPEP3 DPYSL2 DPYSL3 DSN1 DTX3L DTYMK DUSP2
DUT DYNC2I2 E2F1 E2F3 ECE1 ECH1 ECHS1 ECT2 EEA1 EFCAB11 EFNB3 EHBP1L1 EIF2AK1 EIF4EBP2 ELAPOR1 ELL3 ELMOD1 ELOVL2 ELOVL6 EMB EME1 EML4 EPB41L2 EPDR1 EPHA3
EPHB4 EPHX2 EPN2 ERCC2 ERGIC1 ERMP1 ESCO2 ESRP2 ESYT2 ETFB EVL EXO1 EZH2 FAM120A FAM162A FAM20B FAM216A FAM234A FAM89B FANCD2 FANCG FANCI FAR2 FASN FBXL15
FDFT1 FECH FERMT1 FGFR3 FIGNL1 FKBP3 FKBP5 FLNB FLOT2 FN3KRP FOLH1 FOXA1 FOXO6 FOXRED2 FRAS1 FUNDC1 FUS FZD1 FZD8 G3BP1 GAA GABPB2 GABRB2 GALE GALNT1
GALNT15 GAMT GAS2L1 GATA2 GATD1 GATD3 GCA GCAT GCNT1 GDF11 GEMIN4 GGCT GGT1 GLO1 GLS2 GLYAT GLYATL1 GMNN GNAQ GNAZ GNG4 GNPTAB GPAT2 GPC6 GPD1L
GPD2 GPM6A GPR158 GPR160 GRHPR GRIA4 GRIN3A GSE1 GSTCD GSTO2 GTF2I GTF3C6 GTSE1 GUCY1A2 H2AX H2AZ2 HACD3 HACE1 HADH HAGHL HAUS8 HDGFL2 HDHD5 HELLS HGH1
HIBADH HIF1A HLA-DQB2 HLTF HMCES HMG20B HMGB1 HMGB3 HMGCR HMGCS1 HMGN1 HMGN3 HNRNPD HNRNPF HNRNPM HOMER3 HOXA10 HOXA13 HOXB13 HOXC12 HP1BP3 HYAL3 IARS2 IBA57 ICMT
ID1 ID2 ID3 IDH2 IDH3A IDI1 IGFBP2 IGFBP3 IGSF9 IL17RB IL17REL IMMP2L IMPA2 IMPDH2 INAFM2 INCENP INSIG1 IPO5 IQCE IQGAP3 IQSEC2 IRF2BPL IRX3 ISOC1 ISYNA1
ITGB1BP1 ITGB3BP ITPK1 ITPR3 ITSN1 IVD JPT1 JPT2 KANK2 KANSL1 KAT2A KBTBD7 KCNH6 KCNIP3 KCTD3 KDM2B KHDRBS1 KIAA0930 KIF11 KIF1B KIF20A KIF22 KIF23 KIF2C KLK4
KNSTRN KRT19 LANCL1 LAP3 LAPTM4B LBR LCLAT1 LDHD LDLR LDLRAP1 LGALS1 LIN7A LLGL1 LLGL2 LMBR1 LMNB1 LMNB2 LOC102724023 LOC102724560 LRATD1 LRBA LRIG1 LRP3 LRP8 LRRC20
LRRC45 LRRC8A LSM4 LUZP2 LYPLA1 LYRM7 MAD2L1 MAN1C1 MANEA MANEAL MANSC1 MAP4K2 MAPK1 MAPK12 MAPK3 MAPK9 MARCKS MARCKSL1 MARS2 MAT2A MATCAP1 MATK MB MBLAC2 MCCC2
MCM3 MCM4 MCM5 MCM7 MCM8 MCMBP MEGF8 MEGF9 MELK MGAT4B MGST2 MIPEP MKI67 MLST8 MMAB MMP16 MMS22L MPND MPP3 MRPL15 MRPL17 MRPL19 MRPL42 MSH6 MSMO1
MTARC1 MTCL2 MTERF4 MTHFD1 MTMR1 MTR MTSS2 MTUS1 MVD MVK MXRA8 MYBL2 MYC MYH9 MYO19 MYO1A MYORG MZT1 NADK NAE1 NAGA NAGLU NAT14 NBEAL2 NCAM2
NCAPD2 NCAPD3 NCAPG NCAPG2 NCAPH NCOA2 NCOA3 NDC1 NDUFB5 NDUFB6 NDUFS1 NDUFS2 NDUFV2 NECAB3 NEIL3 NEK2 NELFCD NELL2 NEMP1 NETO1 NEURL1 NEURL1B NFIB NFIX NHERF2
NINJ1 NIPAL3 NIPSNAP2 NIPSNAP3A NKX3-1 NLGN1 NLN NNT NOTCH3 NPNT NPR2 NPRL3 NPTX1 NR2F1 NRAS NRBP2 NSD2 NT5DC1 NT5DC2 NTAN1 NUDT1 NUDT16 NUDT21 NUDT3 NUF2
NUP107 NUP155 NUP205 NUP210 NUSAP1 NWD2 OCRL OGDH OGFRL1 OIP5 ORC6 OSBPL3 OSBPL8 OTULINL OTX1 OXCT1 P3H4 PAFAH1B3 PAICS PANK3 PAPSS1 PAQR4 PAX1 PAXIP1 PAXX
PCCB PCDH20 PCDH7 PCED1B PCLAF PCLO PCNA PCNX4 PCYOX1 PCYT2 PDE3B PDIK1L PEG10 PFKFB3 PFKL PFKM PFN2 PGCKA1 PGRMC1 PHF10 PHF21B PHTF2 PIGS PIGU PIGV
PIGX PIK3R3 PKMYT1 PKN3 PLCB3 PLCXD1 PLD2 PLEKHH3 PLOD2 PLS3 PLXND1 PMEPA1 PNKD PNMA1 PODXL2 POLA1 POLA2 POLD1 POLE POLR1A POLR1B POLR2D POMK PON2 PPA1
PPARGC1B PPFIA3 PPP1CC PPP2R5C PPP3CA PPP5C PRAC1 PRADC1 PRC1 PRDX3 PRIM2 PRKAA1 PRKDC PRMT1 PRMT6 PROM2 PRPF38B PRPS2 PRRT1B PRRT2 PRUNE2 PRXL2A PRXL2B PSIP1 PSMC3IP
PSPC1 PSPH PTCH1 PTGFRN PTGR3 PTH2 PTK2B PTK7 PTPN13 PTPN3 PTPRA PTPRB PTPRF PTPRG PTPRN2 PTPRS PTTG1 PUS7 PWP2 PXMP2 PYGL QSER1 RAB26 RAB33B RAB3B
RABEP1 RABL6 RACGAP1 RAD21 RAD51 RAI1 RALGPS2 RAMP1 RANBP1 RASSF3 RB1 RBBP7 RBM3 RBM47 RCAN3 RDH11 REX1BD REXO5 RFC2 RFC3 RFC4 RFC5 RFWD3 RGS2 RIBC2
RMDN1 RMI1 RNASEH2A RNASEH2B RNASET2 RNF144A RNF157 RNF208 ROBO1 RORB RPA3 RPS6KA1 RRM1 RRM2 RTF1 RTKN RTKN2 RUMY1 RUMY2 RUMY4 RUVBL1 SACK1D SAMD1 SAMD11 SAMHD1
SAPCD2 SBNO2 SCARB2 SCCPDH SCNN1A SCRN1 SDC1 SDHA SDHAF3 SELENON SELENOP SEMA6A SEPTIN11 SEPTIN2 SEPTIN8 SERBP1 SH2D4A SH3D19 SHANK3 SHCBP1 SHMT1 SIAE SKA1 SKA2 SKI
SLAIN1 SLBP SLC12A2 SLC12A9 SLC16A3 SLC19A1 SLC25A1 SLC25A10 SLC25A15 SLC25A21 SLC25A23 SLC25A37 SLC25A4 SLC25A40 SLC29A1 SLC2A4RG SLC35A3 SLC35F1 SLC35G1 SLC37A1 SLC39A10 SLC39A8 SLC44A1 SLC47A1 SLC4A2
SLC5A3 SLC6A8 SLITRK6 SMAD9 SMAGP SMARCD2 SMARCD3 SMC1A SMIM30 SNAPIN SNRNP25 SNRPA SNTA1 SNTB2 SNX10 SNX21 SOAT1 SOS1 SOX12 SOX4 SOX9 SPAG5 SPATA20 SPATA33 SPDEF
SPDL1 SPIDR SPOUT1 SPTAN1 SPTBN4 SQLE SRD5A1 SREBF1 SREBF2 SRP9 SRPK1 SRRM4 SRSF1 SRSF7 SSBP3 SSBP4 SSX2IP ST3GAL1 ST8SIA4 STAP2 STARD3NL STARD4 STARD7 STEAP2 STK39
STMN3 SUB1 SUCLG2 SUMF2 SUMO2 SUOX SUSD2 SUZ12 SV2A SYNE2 SYTL2 TAC4 TACC3 TAF9B TBC1D14 TBC1D24 TBCD TBL1XR1 TBPL1 TBX3 TCAF1 TCF19 TELO2 TENT5A TET3
TFDP1 TFRC TGIF2 TGOLN2 THBS1 THNSL1 THOP1 TICRR TIMELESS TK1 TLCD1 TM7SF2 TMEFF2 TMEM106C TMEM107 TMEM129 TMEM132A TMEM160 TMEM170B TMEM177 TMEM178B TMEM203 TMEM237 TMEM47 TMEM64
TMEM80 TMEM97 TMEM98 TMPO TMT1A TMX4 TNPO2 TOB1 TONSL TOP2A TPX2 TRAP1 TRIM14 TRIM24 TRIM37 TRIM47 TRIM59 TRIM69 TRIP13 TRPM4 TRPS1 TSLIG3B TTF2 TTK TTLL12
TUB TUBB3 TXNRD2 TYMS UBE2C UBE2E3 UBE2S UBE2T UBP1 UBTF UHMK1 UHRF1 UNC13A UNC13B UROS USP13 UXT VANGL1 VAV2 VCF2 VCL VDAC1 WDHD1 WDR62 WDR76
WNK2 WWC1 XKR7 XPO1 XTBD1 YBX2 YEATS4 YWHAQ ZBED1 ZBTB10 ZBTB16 ZBTB42 ZBTB7A ZDHHC20 ZFP36L2 ZFTA ZFYVE21 ZHX3 ZMYND11 ZNF318 ZNF367 ZNF492 ZNF512 ZNF592 ZNF618
ZNF681 ZNF704 ZNF789 ZNRF3 ZWILCH ZWINT

Study: GSE169356
